# ZM-336372

Organism: Homo sapiens
Source: Enrichr library LINCS L1000 Chem Pert Consensus Sigs
Set type: genes differentially expressed after treatment with a drug or compound
Resource: https://maayanlab.cloud/sigcom-lincs/#/Download

Up-regulated or higher (249):
VEGFC, KRT18, ABCC3, MANSC1, LAMC2, PROM1, NES, S100A11, PLK2, PSCA, RGS10, ITGB4, PXN, ETV1, SMURF2, SLC1A1, G0S2, HMGA2, SYT17, PHYH, ST3GAL5, SFRP1, MGLL, LOXL1, MT1G,
PDE9A, MGP, PHLDA1, IL1A, CCR5, TNFSF10, CAMK2N1, LTBP1, DKK1, CYBA, HBEGF, PTTG1IP, ACTG2, ALDH1A3, LGALS1, RARRES1, CLIP2, STC1, CTSB, NRP1, KRT19, DUSP6, TMEM158, PSMB3, ADGRE5,
PYCARD, TNFRSF12A, TGFBR2, CD59, TGM2, KCNN4, NFE2L3, MPZL2, CAV2, ITGA6, GSTO1, CTSC, COL9A3, LXN, TNC, AXL, CCR2, BCAR3, S100A2, SPRY2, LAMB3, DCBLD2, MET, SOX11, CLDN4,
CFH, OLFM4, CDA, NMRK1, INHBA, BIK, HPCAL1, PFKP, IER3, FHL2, GRB14, PDE2A, PLPP2, TM4SF1, CCND1, RASA1, UPK1B, SERPINE2, JUN, EPB41L4B, CKLF, FJX1, PLAAT4, TOR4A, ETHE1,
TCN1, NET1, PLAT, GPX1, RAMP1, SQOR, EMP1, NTM, SERPINB6, PTGS2, PLGRKT, ASPH, AK1, SYNJ2, FOSL1, POLD4, FCGBP, PLAU, DES, PBLD, CCN2, ARHGAP29, ADAM19, PRNP, IFITM3,
SCD5, EREG, MYC, PTPRN2, GALNT12, GPX3, AMIGO2, F12, ELK3, SDC4, PDLIM4, TRIB2, SVIL, EIF1AY, OGFOD3, EHD4, TFPI2, BLNK, CXCL1, GPRC5A, SLC20A1, SRPX, F3, TSPO, VOPP1,
MYOF, ARPC1B, ITGA3, IL1RAP, SEMA3A, CHIC2, JAG1, PFKL, RGS4, TBC1D1, LTBP3, STEAP1, CSGALNACT1, NETO2, TACSTD2, ANXA3, CCN1, ALOX5AP, UPP1, SORBS2, SOX9, ASAP2, NT5E, CAPN2, CMTM6,
MT1F, FERMT1, RPS4Y1, LIF, CIB1, TGFA, WWTR1, HMGA1, EFHD2, TMEM123, LPXN, CLIC1, TMEM230, SPATS2L, FAM3C, PROCR, MRPS16, POSTN, RRAS, STN1, ITGA2, CAPG, COL4A5, IL4R, RGS2,
PLEK2, CXADR, NUDT3, HOXB6, CD9, KRT7, FXYD5, CXCL8, SMAD3, AKR1B1, CCDC85B, PHLDA2, PLLP, SMAGP, DDX3Y, SDC1, TSPAN1, CCL2, SERPINB1, CAV1, SPINT2, ANXA10, STX1A, LAMB1, KCNJ15,
PRSS3, DHRS9, NPY1R, AREG, ARPC1A, F2RL1, MZT2A, PLAUR, CEACAM1, TRIOBP, EPHA2, PCK2, SPRY4, ACP6, PCGF2, ASNS, GALE, ARHGDIB, TSPAN4, CSNK1E, KDM5D, ADORA2B, CDCP1, IGFBP1

Down-regulated or lower (246):
ISCA1, SLC30A1, YTHDF1, YY1AP1, RASA4, TLE4, LEF1, ABCC4, CHORDC1, TUBB2A, HSPB8, MN1, MMP3, UBE4A, FOXO4, DNAJA3, SCD, GAS1, TSC22D2, FGG, ALOX15B, TTK, TENT5A, TARP, RLF,
DYRK1A, HMGCR, ABHD4, IDI1, RAPGEF2, DHCR24, GLUL, MAGEA3, HSD17B7, DDX3X, KLK11, PLEKHM1, LDLR, WT1, HSP90AB1, KLHL21, LSS, HSPA1A, FAM13B, AURKA, SLC6A8, MCOLN1, TOB2, CPA3, NXF1,
PILRB, TPSAB1, HBD, CXCL13, SIDT2, NOTCH3, CRYAB, FAM53C, LAMP1, GMPR, DPP8, BRD8, TLE1, DLK1, IP6K2, PPBP, STIP1, QPRT, CGA, PNISR, JUND, HSPA8, CHERP, ELOVL5, LMCD1,
GAL, ELANE, ZNF586, DCN, ZNF430, NPL, CEMIP, DHDDS, FAM193A, ACSL3, FMR1, IRS2, RBM39, FASN, CALML5, SLC1A3, DHCR7, MYBPC1, KDM6A, ZNF331, HSPH1, NID1, SQLE, REV3L, GABARAPL1,
SCGB2A2, DUSP2, FGFR1, HMGCS1, ARID4B, MAGEA1, FDFT1, FNBP1, RSRP1, FBXL12, POLR1D, IFI27, ARHGAP17, BRD4, ADAM12, ST13, BCAP31, GLA, MORF4L1, ULK1, PRPF3, ZNF267, SEC24A, GAB2, CD36,
JMJD6, RRAGC, NCOA2, ZBTB16, ATG14, BAG3, TCEAL9, OSER1, ROBO1, SELL, TIPARP, DNAJB1, PHIP, IL7R, RNF6, HSP90AA1, AKR1C3, ADRA2A, MEIS2, CPE, MAGEA6, SLC7A8, SLC19A2, ELOVL4, ZNF281,
HMOX1, STIL, HSPA9, CEBPD, PDZD2, INSIG1, RUNX3, SC5D, HSPA6, NEU1, OSR2, ATF5, USP7, RBBP6, DNAJA1, MAFB, ID2, TOB1, TSC22D3, UCHL1, ZFAND5, OSBPL11, FOXO3, ZNF394, LPIN1,
EIF4G2, AKR1C1, SFPQ, TGFBR3, JCHAIN, BANP, PIK3C2A, CCN3, PLXNC1, NEFH, CLU, DAPK1, OXTR, PIAS1, MAGEA12, MAOB, FADS2, KPNA2, SERINC5, NSDHL, TKT, SFRP4, UBAP2L, EGFL6, FXR1,
GPNMB, TWIST1, ME1, SFTPA2, MAFG, KIAA0232, NPIPA1, SHOX2, TSPYL2, AKAP8, CREBBP, ASCL1, SECISBP2L, TPSB2, CEP76, ITGBL1, ARID5B, FASTKD5, EIF5, ZNF91, CYP51A1, FOXO1, PARP2, ARHGEF7, KIF20A,
GREB1, CLN3, ANKRD10, AKR1C2, CKS2, HECA, FDPS, SPON2, SCML1, CHN1, RAB9A, KLK10, SLC38A2, TFRC, SPON1, SYBU, ID4, SCGB1D2, MSMO1, PF4, S100A7
